# Post-Translational Exon Skipping Machinery GSE139622 1

Organism: Homo sapiens
Source: Enrichr library RNAseq Automatic GEO Signatures Human
Set type: genes differentially expressed between conditions of a GEO RNA-seq study

Up-regulated or higher (250):
ABCA11P ABCC10 ABITRAM ACTG2 AHCYL2 AHRR AK3 ALPK3 AOC3 AP000295.9 APC APOBR AREL1 ARHGAP29 ARHGEF11 ASPRV1 ASS1P12 ATAD1 ATP6V0A1 BCL9L BIN1 BTN3A3 C20orf204 C9orf85 CALML4
CAPN7 CCDC13 CCDC81 CCNB1IP1 CCND2 CCR6 CD48 CD70 CD84 CD93 CDH4 CDK11A CEPT1 CHD5 CILK1 CKLF-CMTM1 CMYA5 CPNE1 CREB3 CTNND1 CX3CR1 CYLD DDR2 DDX60L DHX38
DIS3 DOK2 DRAM2 DUSP12 EIF4B ENC1 ERLEC1 ESCO1 EXOC1 FAAH FBXO3 FBXO38 FHIP2A GBP1 GBP3 GIMAP1 GIMAP1-GIMAP5 GIMAP4 GIMAP6 GIMAP7 GIPC2 GLMN GNA14 GPAT3 GPR18
GRAP GRM8 GS1-259H13.13 GTF3C3 GUCA1B GZF1 GZMA HARS2 HAVCR2 HHLA2 HLA-E HMGN1P13 HSH2D HSPA14 HUS1 ICOS ID1 ID2 ID3 IFFO1 IFIT2 IL18BP IL20RB INPP5D IPCEF1
IQUB ISL2 JMJD1C JMJD6 KCNE5 KLF2 KLHL24 KRT1 KYAT3 LEPR LSAMP LSG1 LVRN MAP9 MCMDC2 MED17 METTL16 MICA MICB MINAR1 MINK1 MRPL2 MRPL30 MRRF MTRNR2L1
MTRNR2L11 MTRNR2L12 MTRNR2L6 MTRNR2L8 MTUS2 MVP NDUFAF1 NKG7 NME1-NME2 NOL8 NPR3 NR1H3 NT5C3A OPN3 OXTR PALLD PEX5L PGS1 PIK3R5 PLEKHA2 POLR2J4 POLR3C POT1 PRKCE PRPF6
PTBP2 PTGER3 RAB27B RAB28P5 RAB38 RABGGTB RABL2A RABL2B RANP4 RBAK RBM3 RBM44 RBM48 RCSD1 RIGI RIMBP3 RNF24 RP11-777B9.5 RP11-795F19.5 RP5-1052I5.2 RPL23AP87 RPL32P29 RPL9 RPP30 RPP40
RRN3 RTL9 S1PR1 SAMD12 SAMSN1 SAXO4 SCG2 SCNM1 SDCBP2 SELENOW SERPINH1 SERPINI1 SEZ6L2 SF3B1 SF3B3 SH3RF1 SHISA2 SIGLEC6 SKOR1 SLC35B2 SLC38A9 SLFN5 SMAD7 SMURF2 SNRPA1
SNURF SPAG16 SPDEF SPICE1 SPOCK2 SRD5A1 STAT4 STING1 SUGT1 SUPT5H SYCP2L SYN1 SYS1-DBNDD2 SYTL2 TAF7L TAMM41 TBC1D19 TBK1 TCP10L TENT5A THG1L THSD1 TMEM119 TMEM154 TMEM178B
TNFSF13B TOM1L1 TOMM20 TRGC2 TRIM4 TRMT11 TUBA8 UBE2H UBOX5 USPL1 WASHC2C XAF1 XPNPEP3 ZBTB38 ZC3H8 ZFAND2A ZNF175 ZNF177 ZNF189 ZNF44 ZNF654 ZNG1E ZNG1F ZP3 ZRANB1

Down-regulated or lower (250):
AACS, ABHD12, ABHD14B, ACACA, ACACB, ACADVL, ACAT1, ADA, ADAMTS17, ADCY1, ADGRG1, AGPS, AHCYL1, AL589743.1, ANAPC1, ANAPC15, ANKHD1, ANKHD1-EIF4EBP3, APEH, ARHGEF9, ARL6IP4, ARPP21, ASIC1, ASL, ASS1,
ATG7, ATOX1, ATP2B4, ATP8A1, ATPAF1, B3GALNT2, BIN2, BIVM, BUB1B, C22orf39, CAND2, CARS2, CAT, CCDC69, CD1A, CD1E, CDC40, CDC45, CDCA3, CDCA7, CDK5RAP3, CDKN3, CENPM, CFD, CHD1L,
CHML, CHRNA3, CIT, CKLF, CLASP2, CLN6, COG2, CTNNAL1, CYFIP1, DAAM2, DAB2IP, DCAF6, DDX46, DHTKD1, DLEU1, DNAJC10, DNMT3B, DNPH1, DNTT, DOCK2, DPYD, DTNB, DTYMK, E2F8, EPHX2,
ERAP1, ERCC2, ESCO2, FADS1, FAH, FAM114A2, FASTKD5, FBXW8, FDPS, FGGY, FKBP5, FXYD2, GALNT18, GALNT6, GFRA1, GFUS, GLA, GLB1L2, GMFG, GON7, GPR174, GSTCD, H2AX, H6PD, HACD2,
HACE1, HAUS8, HES6, HIVEP3, HLA-B, HSPA5, HYOU1, IFI27L1, IGLL1, IPO11, ITGAL, ITM2A, KIF15, KIF18A, KIF24, KLHL23, KNSTRN, KREMEN1, LAMP3, LGMN, LPCAT3, LRBA, LSS, MAN2B1, MANF,
MAPDA, MCCC1, MECR, MFAP4, MIPEP, MLH1, MRPS25, MTOR, MTURN, MXD3, MYH10, MYLK, MZB1, NAGA, NBAS, NCAPG, NDUFA10, NEIL3, NEMP2, NGLY1, NIPSNAP3A, NKX3-1, NOTCH3, NT5M, NUP88,
OIP5, ORC6, OSBP2, OSBPL3, PBX3, PDIA5, PDIA6, PECR, PEX26, PFN2, PHF7, PHKB, PIGV, PIH1D1, PKN3, PKP4, PLCH1, PLXND1, PMEPA1, PNMA2, POLG, POU3F2, PRKCB, PRKRA, PRPS2,
PRR11, PSPC1, PTPRF, PUDP, PXMP2, PXYLP1, RAB28, RAG1, RAG2, RASA3, RBFA, RBMXL1, RDM1, RECK, RGCC, RHNO1, RIMS3, RP5-862P8.2, RPL39L, RRAGD, RTL10, SACK1D, SARDH, SCARB1, SCMH1,
SHMT1, SIGMAR1, SKP2, SLC16A10, SLC25A1, SLC25A10, SLC4A7, SLIT1, SNTA1, SORD, SPDYE3, SPNS3, SRBD1, STS, STUB1, SUCLG2, TARBP1, TDRD9, TENT2, TICRR, TIMP2, TLE2, TMEM168, TMEM237, TMEM265,
TOMM34, TRBC1, TRBV12-3, TSEN15, TSHR, TSLIG1, TTC7B, TTF2, TUB, TYRO3, UBE2F, UBE2J1, UCP2, USP24, XTBD1, XYLB, ZBED10P, ZBED6, ZC3H7A, ZDHHC6, ZNF271P, ZNF326, ZNF551, ZNF586, ZNF587B

Study: GSE139622
